# CPC020 VCAP 24H-BRD-K79390395-10.0

Organism: Homo sapiens
Source: Enrichr library LINCS L1000 Chem Pert
Set type: genes differentially expressed after treatment with a drug or compound
Resource: https://clue.io/

Up-regulated or higher (13):
- ADCK2 (aarF domain containing kinase 2)
- ARHGEF10 (Rho guanine nucleotide exchange factor 10)
- CASKIN2 (CASK interacting protein 2)
- CLEC16A (C-type lectin domain containing 16A)
- CLN3 (CLN3 lysosomal/endosomal transmembrane protein, battenin)
- EPB41L1 (erythrocyte membrane protein band 4.1 like 1)
- GNL3L (G protein nucleolar 3 like)
- KCNK1 (potassium two pore domain channel subfamily K member 1)
- LHX1 (LIM homeobox 1)
- LPGAT1 (lysophosphatidylglycerol acyltransferase 1)
- POLD4 (DNA polymerase delta 4, accessory subunit)
- PTK2B (protein tyrosine kinase 2 beta)
- SOX11 (SRY-box transcription factor 11)

Down-regulated or lower (11):
COG7 ARHGAP22 ADAM17 KIR3DL1 CFLAR ADAP1 BCKDHB NRTN ASB4 ANXA2P2 APBA1
